# cinnarizine-7174

Organism: Homo sapiens
Source: Harmonizome dataset CMAP Signatures of Differentially Expressed Genes for Small Molecules
Set type: small molecule perturbation
Association: gene-small molecule associations by differential expression of gene following small molecule perturbation
Measurement: gene expression by microarray

Increased expression (99):
ABCC1 ABHD17B ADCY6 AK2 AKR1C2 AKR1C4 ANXA1 ARHGAP4 ARHGEF2 ARMCX4 ATM B9D1 CASP8 CC2D1A CD44 CDHR2 CDKL3 CEMIP2 CFLAR COA1 CSE1L CYRIB DAGLA DAPK2 DCX
DELE1 E2F4 ECE1 EIF2S2 ERG EXTL3 FAM131A FBLN1 FBXO2 FGFR1 FILIP1L GLYR1 GRSF1 HDGFL3 HFE HPS1 IGFBP3 INHBC IPO9 IRS2 KIDINS220 LARP6 LRRC61 MAB21L4 MED6
MMP16 MXD4 NGDN NR3C1 OMG OSMR PARD6A PARG PHC1 PHF20 PMS2P2 POFUT1 PPP4R3A PRRG1 PSEN2 PSPH PTPN11 RAB6A RAPGEF2 RARG RER1 RGS12 SAP30 SCAPER SCARB1
SDS SEMA3F SGSM3 SH3BP2 SKIL SLC29A1 SORT1 SOX13 SP100 SPOCK2 SRCAP SRI SRPRA SRSF7 STK3 STYK1 TCF3 TCP11L1 TK2 TRAK1 VPS13D ZBTB7A ZC3H7B ZNF230

Decreased expression (99):
MPC1 MUM1 CUEDC1 THBS3 DVL1 RPRD2 DYNC2I1 JMJD4 AGPAT3 ZBTB25 DUSP8 KIZ MAPK3 ORAI3 RNF123 SLC25A23 ZBTB48 RWDD3 COBL CTSK IPO8 TMEM131L GPRC5C MED15 RPL13P5
ZDHHC18 CDK3 FKBP10 TRPC4AP SREBF2 BTBD2 HSPA2 ZNF428 TPST2 PEX26 RNF25 ZNF219 KIFC1 CCNJ KLHL2 SKA1 DNAJB2 SLC12A8 TMEM51 EDEM2 INPPL1 NKAIN1 TMUB2 PYCR3 MVD
DSPP H2AC14 MAN2C1 ANKRD28 PTBP2 FBXW7 FGGY MAFG RNF31 ZNF668 CLUHP3 ANKRD36 IL15RA JADE1 CLDN4 TTC23 TBX19 TRAPPC14 ATP8B2 IRF2BP1 FBXL6 POLR1B CNNM4 PRKRIP1 ABHD18
FAAP24 USB1 BICRA ERN2 TMEM177 ATAD3A MMP15 SLC35C1 STXBP1 CHST7 TRAIP ST6GALNAC4 GPR19 PIGL BCORL1 ARL15 CHST8 TRPV1 ZNF85 KDM5C NFKBIE DDX31 XAB2 UBIAD1
